GSE70681 PtenDel 3Months Mm Chip Liver
Homo sapiens, Enrichr library Diabetes Perturbations GEO 2022

Study: GSE70681
Set type: genes differentially expressed in disease samples or models against controls
Resource: https://appyters.maayanlab.cloud/#/Gene_Expression_T2D_Signatures

Up-regulated or higher (132):
ABHD1, ACMSD, ACTA1, ACTN2, ANKHD1, APOBEC2, APOM, ASNS, ATG2A, ATP2A1, AVPR1A, CACHD1, CCDC175, CCDC78, CDA, CDC42EP5, CDCA2, CDH1, CEL, CELA1, CELA2A, CELA3B, CIB3, CKM, CLPS,
CNN1, COX6B2, CPA1, CPA2, CPB1, CPNE5, CSDC2, CTRB1, CTRL, CUZD1, DAW1, EBF1, EGFR, EHHADH, ENHO, FAM222A, FAT3, FFAR1, FN1, GADD45B, GCSAM, GNAT1, GOT1, GP2, GTF3C2,
HAMP, HESX1, HHATL, HIGD1B, HORMAD1, HOXD8, HVCN1, IGDCC4, IGFBP1, IGFBP2, IL1RAPL2, IRS2, ISYNA1, KCNK10, KIF12, KIF26B, KRT13, KRT4, KRT6A, LEPR, LRP1, LYG2, MAGEB18, MAPK10, MB,
MGP, MOXD1, MYBPC1, MYBPC2, MYH1, MYH4, MYH8, MYL3, MYO18B, MYOZ1, MYOZ2, NDST4, NEB, NIPAL1, OLFM4, PCDHB9, PIEZO1, PLA2G1B, PNLIP, PNLIPRP1, PNLIPRP2, PNMA5, POR, PRR27, PRSS2,
PRTN3, PTX4, RASSF9, RNASE1, RYR1, SIK1, SLC16A9, SLC17A6, SLC39A2, SLC41A3, SLC43A1, SLCO2A1, SORBS3, SPACA1, SPATA9, SPEF2, SPPL2C, SPRR2E, SPRR3, STEAP2, STK32A, SUSD4, SYCN, TBC1D30, TCAP,
TNNC2, TNNI2, TNNT3, TTN, TXLNB, XIRP2, ZG16
